# A549 RIGOSERTIB 100NM 24H

Organism: Homo sapiens
Source: Enrichr library Sciplex Drug Perturbation Signatures 2025
Set type: genes differentially expressed after treatment with a drug or compound
Resource: https://jaspar.elixir.no/

Up-regulated or higher (499):
ABCC2, ABL1, ABTB3, ACTG1, ACTN4, ADCY9, AFF4, AGR2, AHNAK, AHNAK2, AKAP6, AKR1B10, AKR1C2, ALDH1A1, ALDH3A1, ANK2, ANKRD28, ANKRD33B, ANXA1, AP1G1, AP1S3, AP2A1, APRT, APTX, ARAP1,
ARHGEF12, ARL16, ARL3, ARL4C, ARRDC3, ASAH1, ASB13, ASCC3, ASTN2, ATP5MC1, ATP9A, ATRX, B4GALT5, BABAM2, BAZ2B, BBX, BCL2L1, BCL9L, BICC1, BNC2, BRD1, BTBD2, C1QBP, CADM1, CALM1,
CALR, CAMK2D, CBL, CCDC186, CCDC66, CCDC88A, CCND3, CCT3, CCT7, CDC123, CDK6, CDPF1, CEACAM6, CELSR1, CEMIP, CEMIP2, CERS6, CHCHD2, CHCHD3, CHORDC1, CIZ1, CMIP, CNNM1, CNTNAP3, COL4A5,
COL5A2, COPS6, CORO1B, CPEB2, CPNE4, CRADD, CRTC3, CTPS1, CTSL, CUL3, CXXC1, CYB561, CYB5B, CYFIP2, DCP1A, DCTN5, DDB2, DDOST, DDX24, DDX3X, DGAT1, DGKD, DGKG, DLC1, DNAJA3,
DNM2, DNM3, DNMT3A, DOCK1, DOCK9, DPEP2, DROSHA, DSCAM, DTX2, DYNC1LI1, EDA2R, EIF2AK1, EIF3B, EIF6, ENAH, ENO1, ERBIN, ERC2, EXOC6, EXOC6B, EXOSC5, EYA3, EZH1, F11R, FADS2,
FAM107B, FAM13A, FAM204A, FASTKD1, FAT1, FAU, FBL, FBXW4, FDFT1, FGD4, FGD6, FLAD1, FLNA, FLOT2, FNDC3B, FRMD5, FRS2, FRYL, FSTL4, FTH1, FTL, FUBP1, GAB2, GABRB3, GALNT1,
GAPDH, GCNT2, GCNT3, GDE1, GDF15, GIGYF2, GLI2, GLIS3, GLS2, GNAS, GNG12, GOLGB1, GOSR1, GPATCH2, GPRC5A, GPX2, GRB2, GSK3B, GSTP1, GTF2E2, GTF2F2, GTF2IRD1, GULP1, HECTD1, HIBADH,
HLCS, HMGB1, HMOX1, HORMAD1, HRNR, HSD17B12, HSP90AA1, HSP90AB1, HSPA4L, HSPG2, HSPH1, IER5L, IFT38, IGFBP4, IGSF11, ILF3, IMMP2L, IQGAP2, ISG20L2, ITFG1, ITGA3, ITGB4, ITPR1, KANTR, KDM4B,
KDM6A, KIAA0319L, KIAA1191, KIAA1217, KIF1B, KIRREL3, KMT2C, KRABD4, KRR1, KRT18, KRT19, KRT7, KRT8, KRT81, KYNU, LAMC1, LAMTOR4, LDAH, LDLR, LIMK1, LINGO2, LIPH, LOXL2, LPP, LRMDA,
LRP1B, LRP6, LRRC23, MAGI3, MAN2A1, MAP1B, MAP2K6, MARCHF6, MAST4, MBOAT7, MBTPS1, MCTS1, MDM2, MECP2, MED13L, METTL15, MGRN1, MGST1, MICAL2, MIGA1, MLLT10, MLLT3, MMP7, MON2, MORC4,
MPG, MPHOSPH8, MRNIP, MRPS25, MRPS35, MRPS9, MRTFB, MSI2, MYEOV, MYO1E, MYO5A, MYOF, NACC2, NAV3, NBEA, NCKAP5, NCOA3, NDUFB10, NEBL, NEMF, NFATC3, NFE2L1, NIBAN2, NME1, NMRAL1,
NMT1, NPRL3, NRCAM, NRG1, NRIP1, NRP2, NTPCR, NUBP2, NXPE3, OPA3, OSBPL1A, OSBPL8, P3H2, PA2G4, PALS1, PAPPA, PAPSS2, PARN, PBX1, PCDH9, PCED1B, PDE7B, PDGFD, PES1, PGM2L1,
PHF14, PHPT1, PIK3C2B, PITPNM2, PKM, PLCH1, PLD5, PLEKHB2, PLK2, POLR2L, POTEF, PPFIBP1, PPME1, PPP1R14B, PPP2R1A, PPP3CA, PRAG1, PRDX1, PRDX5, PRKAR2A, PRKCSH, PRR12, PRR14L, PRXL2A, PSMA4,
PSME4, PSMF1, PTMA, PTMS, PTOV1, PTPN4, PTPRJ, PTPRM, PTPRN2, PTPRS, PUM3, RAB34, RABEP2, RABGAP1, RALGAPA1, RALGAPB, RANBP2, RBBP6, RBFOX3, RBM47, RDH11, RFX7, RGPD1, RNF10, RNF19A,
RNF217, RPH3AL, RPL15, RPL27A, RPL29, RPL39, RPL6, RPL7, RPLP0, RPS14, RPS16, RPS17, RPS19, RPS2, RPS27L, RPS29, RPS3, RPS5, RPS9, RTN3, RUVBL1, S100A10, S100A6, SAFB2, SAMTOR,
SBF2, SCFD2, SCGB1D1, SDC1, SDHA, SELENOW, SERINC1, SERTAD2, SFTPA2, SGCD, SH3RF2, SIL1, SINHCAF, SLC12A2, SLC27A2, SLC35F5, SLC39A10, SLC3A2, SLC7A11, SLC9A1, SLF2, SMARCC2, SMG7, SMPD4, SNX17,
SOAT1, SP100, SPATA17, SPTBN1, SPTBN4, SRP72, SRPK2, ST3GAL1, STK38, STOM, STX1A, STX2, STX8, SUGP2, SULF2, SWAP70, SYT1, TAF3, TAMM41, TANC1, TANGO6, TAOK1, TAOK3, TASOR, TBC1D32,
TBC1D4, TBC1D5, TBCK, TCAIM, TEAD1, TENM3, TEX9, TFDP2, THSD4, TKT, TM7SF3, TMEM11, TMEM43, TMPRSS4, TMTC2, TMTC4, TNPO3, TNS3, TOP2B, TPD52L1, TPI1, TRIML2, TSPAN14, TSPAN9, TUBA1C,
TXNRD1, TYW1, UBC, UBE2E2, UBE4B, UBL4A, UBN1, UBOX5, UBR1, UBR2, ULK4, UNKL, UPF2, UQCRQ, URB1, URM1, USP49, UVRAG, VCP, VGLL4, VIRMA, VPS13A, VPS72, WDR27, WDR70,
WDR72, WDR75, WNT7B, WWC1, XPC, XRCC6, XRN1, YAF2, YEATS2, YWHAB, ZBTB38, ZC3H15, ZDHHC14, ZFP90, ZMIZ1, ZMYM4, ZNF235, ZNF236, ZNF280D, ZNF282, ZNF462, ZNHIT1, ZNHIT6, ZSWIM6

Down-regulated or lower (500):
MTFR1, CEP112, ADNP, PDLIM5, RAB11FIP3, WWP1, SRRM1, IQGAP1, SNRNP200, GNPNAT1, ECT2, SETD5, SMAD3, APBB2, PTPN3, DYNC1LI2, HSPD1, USP14, ZBTB11, PUM2, SLC1A5, SPTLC2, ATXN3, ABL2, AKAP12,
DHDDS, CNTNAP3B, PKP4, USP9X, RRM1, LRBA, DAPK1, SYNE2, ANKRD17, CCAR1, CENPF, SNRNP70, TMEM135, WNK1, OGA, MAP4, TOGARAM1, RNPS1, FCHSD2, TBC1D8, TM4SF20, ESYT2, MTDH, PPARG, CNNM2,
ARIH1, GPATCH8, TACC1, RAB11FIP1, QSER1, NQO1, TNRC18, MCU, RNF34, P3H4, BMPR1A, GLG1, C5, UBAP1, ROCK2, RAP1B, SLC7A5, DIAPH3, HNRNPC, KANSL1, LBR, DIP2B, PHC3, CIP2A, KEAP1,
TMEM131, COLGALT1, GPR107, RAD51B, ETNK1, MYH9, SLC22A23, PPP1R9A, BRIP1, FANCA, PTEN, GFPT1, WTAP, PRTG, GPATCH1, TAF15, RFWD3, ACYP2, MCM6, PROSER3, SUCLG2, ARID1B, TFPI, SYNRG, CD151,
MELK, PSMD5, ADAM17, SMURF2, ZNF367, KPNB1, KHDRBS1, AGFG1, RRBP1, CYP24A1, HIP1, SEC23IP, PREPL, DOCK5, NINL, MUSK, LARP4, SHTN1, PLIN4, FBXW7, LLGL2, KMT5B, VTA1, PLPP1, GBE1,
PCNX4, DTNB, ANXA7, NCOA6, METAP2, GRB10, TNRC6B, EZH2, DSTN, VMP1, FAM219A, EPHX1, RPS11, CEP128, ASH1L, LITAF, OSBPL10, TUBA1B, GRAMD1A, RALGAPA2, BICD1, TMEM245, PLCB1, LARP4B, RBM39,
PHLPP1, NEK7, EYA4, HSPA9, ENOSF1, GPD2, DNMT1, NCOA2, TPM4, PDE1C, LARGE1, AKT3, LRRFIP2, YWHAZ, GSR, ELL2, PLS1, CA12, PPP4R1, SEPTIN6, UBE2R2, PMEPA1, LSM12, RAB6A, DENND4A,
CLPX, TRIM37, UBE2D2, HOMER2, OPHN1, MPZL1, PLEKHH2, PRKDC, BIRC6, HDLBP, MACROD2, MUC5AC, GPCPD1, NRDC, CYFIP1, GCLC, SESTD1, PHF21A, PRKCA, THSD7A, RNF213, RASAL2, TRAP1, SERF2, DNMBP,
CRK, UBE2K, FOXJ3, ATRN, TPX2, RSF1, FAM20B, FBXO11, FYCO1, ZNF148, USP32, PDE10A, TRIO, PLA2G4A, ANK3, ACTR3, ARHGAP35, KNTC1, TESC, SLC30A6, PATJ, LRP5, CLASRP, JMJD1C, LIN52,
MPRIP, TLK1, RPN2, CENPK, TCF20, FANCI, TMEM65, TALDO1, KDELR1, RNF130, C2CD3, YIPF4, PDIA4, STK24, KIF13A, TNPO1, ITGB1, ARHGEF28, ARHGAP42, KDM3B, LIMCH1, EPS8, GPC6, LIMD1, RPL18,
NBEAL1, WAC, CKAP4, NFE2L2, SPINT2, BRAF, CEP350, CACNA1D, PPA2, NR3C1, SPAG9, RBPMS, USP34, RPLP1, FN1, SMOC1, LRPPRC, RUFY1, PTPN12, TUBD1, POLK, EIF4G3, CNKSR2, RPS6KA3, IDE,
CYSTM1, ST6GAL2, SEC63, HP1BP3, ACLY, PAQR5, ZNF638, RPL30, FAM177A1, BMP6, SLC38A2, AP2B1, SHMT1, MCM8, ABCC4, LPGAT1, SMAD2, SIDT1, EIF2S3, HNRNPU, FOXN2, SKIL, YY1, ITCH, LMNA,
MSH2, LASP1, GRB14, ANKRD27, XYLB, ZNRF3, LRIF1, GOLM1, BRCA2, XPO1, EGLN1, TTC28, NR4A1, MED13, MGAT5, CBX5, TCF25, ATAD2, NR1D2, CEP78, DENND5A, FBXW8, BMPR1B, AKAP13, RPS18,
FCGBP, IRS2, RBL1, GRAMD1B, RHPN2, GDNF, MYO10, NSD2, CPPED1, LGR4, NCOA1, MIA3, TRPC4AP, MYO1D, ATP5MC2, CRLF3, BRCA1, ADCY8, PON2, TACC2, CENPP, KANK1, PRPF8, RPL23A, YWHAE,
MCM10, ATP1B3, ZCCHC7, WWTR1, CNTN1, MKI67, SLC2A13, PHTF1, UGDH, MKLN1, FRMD3, TUBGCP5, ANKRD44, RNASE3, EEIG1, MUC5B, AHCYL2, TRA2A, KIF14, TBL1X, PIP4K2B, AVPI1, CTSD, TGOLN2, TOP2A,
NUP210, VASP, HACD2, PHIP, SOS1, TLK2, NUP214, ASAP2, SLC41A2, HMG20A, PPP2R5C, ALMS1, STAU1, PHKA2, RIC8B, AKAP8L, USP36, MYADM, STIL, PER2, PIGU, GPRIN3, BAZ1B, ARHGAP26, SLC39A11,
CLU, SOCS4, ARRB1, MTUS1, UBR5, BTBD7, NPAS2, SENP6, FGA, CREBBP, LDLRAD3, DIP2C, RBFOX2, SLMAP, ABCC3, NT5C2, KNL1, PLCB4, UBAP2, ATP2B1, PDE4D, MTFMT, DHRS3, PPP1R12A, NTN4,
TM9SF3, SCAF8, NR6A1, ZCCHC10, UBE2G1, CHPT1, DCTN2, CUX1, ARPP19, SETBP1, CUL1, SCD, FTO, FBXO17, PPP6R3, METTL16, DNM1, RPL13A, CP, KPNA4, EZR, PICALM, CNKSR3, CMSS1, MIS18BP1,
WWOX, DCBLD2, MYO19, SRGAP1, NUDCD3, RPN1, CRIM1, NCOR1, KDM4C, DTL, NUFIP2, AKAP1, LSM14A, DENND1A, GGA2, RNF38, RAB1A, KMT2A, CLIP2, SAP130, MZT2A, RSRC1, GNS, NECTIN2, NEDD4,
NRP1, EML4, SPIRE1, RAPH1, PDE8A, SPRED2, KIF13B, VPS13C, ATP2A2, USP25, RBM6, CDK13, SHANK2, KIF18B, CSGALNACT1, PRC1, CTNNA1, XIAP, PLAUR, REEP3, R3HDM1, SLC25A13, NUCB1, ATE1, SFMBT2
